ZBTB7A KO MOUSE GSE41839 CREEDSID GENE 2380 UP
Mus musculus (genes given as human orthologs), ChEA3 benchmark signatures

Content: genes that go up after a single transcription factor is knocked out, knocked down or overexpressed (GEO study)

Genes (204):
ADAMDEC1, AKAP12, ALOX15, ARG1, ARG2, ARHGEF37, ASB17, ASPRV1, ATF3, BCL11B, BEX2, BTG1, CAP1, CCL3, CCL5, CCR2, CCR7, CD14, CD163L1, CD2, CD300LD, CD3G, CD48, CD69, CD74,
CDH1, CLCA1, CLEC10A, CLEC4D, CMPK2, CNN3, COL18A1, COX6A2, CPA3, CXCL10, CXCL2, CYP4B1, CYSLTR1, DAXX, DDIT4, DDX3Y, DDX60, DNTT, DUSP1, EGR2, ENPEP, EPHX2, EPX, ERMAP, F13A1,
FAM169A, FAM25C, FCRLA, FGL2, FN1, FNDC4, FOS, FOSB, FOXH1, GADD45A, GADD45G, GAREM1, GBP3, GBP6, GJB2, GLO1, GNA14, GPR155, GPR174, GPR18, GPR35, GPR65, GRIA3, GVINP1, GZMA,
H19, HCAR2, HES1, HOMER1, HPSE, HSD11B2, HSH2D, HSPA1A, HSPA1B, ICOS, IER3, IFI27, IFI44, IFIT1, IFIT3, IFNG, IL17RB, IL1B, IL31RA, IL7R, IRF7, IRF8, IRGM, ISG15, ITGAX,
ITGB7, JCHAIN, JUN, JUNB, KDM5D, KLF2, KLF4, KLRD1, KMO, LPXN, LRATD2, LY6D, MCUB, MDK, MET, MIR22HG, MNS1, MT2A, MX1, MX2, NFKBIZ, NIBAN3, NT5DC2, NXPE4, OAS2,
OASL, OSM, P2RY10, P4HA2, PADI2, PADI3, PAFAH1B3, PARP14, PARP9, PAWR, PDGFRB, PFKFB4, PFN2, PIM1, PLAC8, PLSCR2, PLVAP, PMAIP1, POU2AF1, PRDX6, PRG2, PRG3, PTGDS, PTGS2, PTPRO,
PYHIN1, RAG1, RBM45, RGS1, RGS10, RGS9BP, RIPPLY3, RNASE6, RNF128, RPGR, RTP4, S1PR5, SAMHD1, SCIN, SEPTIN4, SERPINB2, SFT2D3, SIGLEC5, SLC12A5, SLC30A10, SLC35D3, SLC38A5, SLC39A4, SNHG3, SOCS3,
SPIB, SRSF12, ST8SIA6, STAT1, STX11, STX3, SYCP2, TBX21, TENT5A, TGFBI, THY1, TIFA, TIFAB, TLCD5, TMEM87A, TNFRSF25, TPM4, TRAT1, TRPS1, TSPAN6, TSPO2, TUBB2B, UBLCP1, USP11, USP18,
UTY, VWCE, ZFP36, ZSCAN29
